Organism: Homo sapiens
Source: Enrichr library LINCS L1000 Chem Pert
Set type: genes differentially expressed after treatment with a drug or compound
Resource: https://clue.io/

Up-regulated or higher (178):
ABCA5, ABR, ACAN, ACTG1, ADCY2, ADCYAP1, ADH5, ADRA2A, ADRA2B, AGO2, AKR1B1, AKR1C2, ALDH18A1, ANP32A, AP2S1, AP3S2, APOE, AQP1, ARHGAP28, ARHGAP33, ARHGAP35, ARHGEF3, ARHGEF6, ARID5B, ARPC4,
ARRB2, ASRGL1, ATF1, ATP11A, ATP1A1, ATP2B1, ATP5F1D, ATP6V0C, ATXN10, BCL10, BCL2L14, BICD2, BRS3, C2CD5, C5, CA12, CAPN10, CARMIL1, CASP1, CASP8, CCDC22, CCL25, CCR9, CD244, CDC45,
CDH3, CDHR1, CEP76, CEP83, CERS4, CFH, CHMP4A, CLDN7, CLIP1, CNTN1, COL1A1, CORIN, CORO1A, CORT, COX16, CPD, CPS1, CRCP, CROCC, CRY2, CXCR3, DBH, DBP, DCAF10, DCTD,
DDX28, DEFB1, DHRS7, DNMT3L, DPM2, DSG2, EMC7, EN1, ENTREP3, EPB41L3, EPOR, ERLIN1, ESR1, FBXL12, FBXO9, FERRY3, FOXC2, FOXI1, FOXRED2, FTSJ3, FZD3, GABRA3, GDI2, GMFB, GRID2,
GRIK1, GTF2H2B, HAUS5, HCG4, HCRT, HIGD1B, HLA-C, HNF4G, HNRNPAB, HSD17B11, IFNA2, IGFBP1, IL15, IRF5, ITGA4, ITGB3BP, JPT2, JUN, KDM4B, KIF5C, KLK8, LEPR, LIMK1, MAIP1, MNAT1,
MPIG6B, MSX1, NABP1, NOP14-AS1, NOS3, NOTCH1, NPEPL1, NQO2, NSMAF, OR2B2, PAX4, PHKB, PKLR, PLCE1, PLP1, PLSCR2, PLXDC1, PLXNA1, PLXNB1, PODXL, PPP1R14B, PRB1, PTK2B, PUDP, RAP1GAP,
RASGRP2, REEP4, REX1BD, RFPL2, RFX1, RGS5, RIMS2, RNASEH2A, RPA1, RPA2, RREB1, S100A13, SLC29A1, SLC30A10, SMC1A, SNCA, SOX11, SYK, TAF4, TCP10L3, TRAPPC3, UBE2C, UBQLN2, VAV3, VWA7,
WDR26, WSB2, ZNF10

Down-regulated or lower (74):
- ACAA1 (acetyl-CoA acyltransferase 1)
- ACTR5 (actin related protein 5)
- ADCY9 (adenylate cyclase 9)
- AKR1C1 (aldo-keto reductase family 1 member C1)
- ALMS1 (ALMS1 centrosome and basal body associated protein)
- ANKRA2 (ankyrin repeat family A member 2)
- ARL2BP (ARF like GTPase 2 binding protein)
- ARTN (artemin)
- ATF4 (activating transcription factor 4)
- ATP6V0E1 (ATPase H+ transporting V0 subunit e1)
- ATRX (ATRX chromatin remodeler)
- ATXN7L1 (ataxin 7 like 1)
- B3GALT1 (beta-1,3-galactosyltransferase 1)
- B4GALT7 (beta-1,4-galactosyltransferase 7)
- BBS4 (Bardet-Biedl syndrome 4)
- C19orf53 (chromosome 19 open reading frame 53)
- CADM4 (cell adhesion molecule 4)
- CARD10 (caspase recruitment domain family member 10)
- CCDC33 (coiled-coil domain containing 33)
- CCDC40 (coiled-coil domain 40 molecular ruler complex subunit)
- CD164 (CD164 molecule)
- CD33 (CD33 molecule)
- CHL1 (cell adhesion molecule L1 like)
- CHN2 (chimerin 2)
- CLTB (clathrin light chain B)
- COPB2 (coat protein complex I subunit beta 2)
- CREB1 (cAMP responsive element binding protein 1)
- DCAF6 (DDB1 and CUL4 associated factor 6)
- DCP1A (decapping mRNA 1A)
- DCPS (decapping enzyme, scavenger)
- DDX3X (DEAD-box helicase 3 X-linked)
- DKC1 (dyskerin pseudouridine synthase 1)
- ERG (ETS transcription factor ERG)
- FOXG1 (forkhead box G1)
- G6PC2 (glucose-6-phosphatase catalytic subunit 2)
- GABRR2 (gamma-aminobutyric acid type A receptor subunit rho2)
- GFPT1 (glutamine--fructose-6-phosphate transaminase 1)
- GRM1 (glutamate metabotropic receptor 1)
- HLA-DMA (major histocompatibility complex, class II, DM alpha)
- HNRNPH2 (heterogeneous nuclear ribonucleoprotein H2)
- HNRNPH3 (heterogeneous nuclear ribonucleoprotein H3)
- HOMER2 (homer scaffold protein 2)
- HPCAL4 (hippocalcin like 4)
- ID3 (inhibitor of DNA binding 3)
- ID4 (inhibitor of DNA binding 4)
- IGF2R (insulin like growth factor 2 receptor)
- IGFALS (insulin like growth factor binding protein acid labile subunit)
- ITGA8 (integrin subunit alpha 8)
- LHX2 (LIM homeobox 2)
- LINC01565 (long independently transcribed non-coding RNA 1565)
- LPCAT4 (lysophosphatidylcholine acyltransferase 4)
- LPGAT1 (lysophosphatidylglycerol acyltransferase 1)
- LYRM1 (LYR motif containing 1)
- MAPKAPK2 (MAPK activated protein kinase 2)
- NGRN (neugrin, neurite outgrowth associated)
- NPRL2 (NPR2 like, GATOR1 complex subunit)
- NRSN2 (neurensin 2)
- NUP133 (nucleoporin 133)
- NUS1P3 (NUS1 pseudogene 3)
- OXCT1 (3-oxoacid CoA-transferase 1)
- PDE4DIP (phosphodiesterase 4D interacting protein)
- PHGDH (phosphoglycerate dehydrogenase)
- PLEKHH3 (pleckstrin homology, MyTH4 and FERM domain containing H3)
- PMPCA (peptidase, mitochondrial processing subunit alpha)
- PRRC2C (proline rich coiled-coil 2C)
- RARB (retinoic acid receptor beta)
- RECK (reversion inducing cysteine rich protein with kazal motifs)
- RUVBL1 (RuvB like AAA ATPase 1)
- SPAG7 (sperm associated antigen 7)
- ST3GAL6 (ST3 beta-galactoside alpha-2,3-sialyltransferase 6)
- STAT5B (signal transducer and activator of transcription 5B)
- TNFRSF21 (TNF receptor superfamily member 21)
- ZNF821 (zinc finger protein 821)
- ZNF83 (zinc finger protein 83)

Gene list: CPC001 PC3 6H-imd 0354-10.0
